PNKD
Homo sapiens, CM4AI KOLF21J CRISPRi Gene Perturbation Atlas, Harmonizome

Up-regulated genes (301):
PITRM1, FTH1, EPS8, A1CF, NTRK3, RNH1, LOC124903233, UBA7, SULT1C2, RASA4, AIMP2, DYNLRB2, SLC35D3, TTC9B, CRYBA4, VPREB3, CASS4, PEBP4, CD8A, CDC73, TMEM225B, AVP, H4C14, DERL2, ZNF324,
FOSL2, SULT2B1, SGCZ, OVCH1, FNDC4, APOA1, TMEM14B, OLIG3, CFD, BSN, SULT2A1, DEFB134, PET100, ETV7, ACVR1, KRI1, P2RY6, CBLIF, SLC22A8, PDGFRA, C6orf163, GDNF, HLA-G, CKM, IRX4,
TIE1, SNAP29, HLA-DPA1, GBP3, PTPRB, GPAT3, RAD51AP2, PNMA8B, SUPT4H1, AIFM3, RD3, NR1D1, LIPH, HAL, TSGA10IP, ARHGAP36, PARVG, NTRK1, U2AF1L4, LCT, CIMAP2, IMPG1, PTGER1, BBS5, BMP8A,
ABCA13, BGN, CYP2F1, ABCA3, TRAF3IP3, GIP, TSPO2, ARHGAP27, MYBPC1, WNT4, CSPG4, CRYGB, C17orf114, SCGB1A1, SYTL5, POLR2J3, TMEM31, DEGS2, PROSER3, PTGS1, RGPD4, PPTC7, CSF1R, PCDHGA12, SCRG1,
TEKT2, ACOT9, ZC3H8, TDRD1, ANKRD61, TTLL6, TRIM55, ARHGAP28, CETP, MMP3, ADRA2B, HS3ST6, TCEAL9, LCLAT1, CELA2B, PVALB, GGT5, GPR132, PAX6, NOM1, CIBAR2, CSTA, CNTNAP3, ADAM2, HORMAD2,
CALHM1, BFSP2, LTA4H, CIDEB, MST1, NUDT18, EGFL8, PAG1, EIF5A, NLRC5, IL18, MMP28, PAGE4, NAT16, CFAP298, H2BW2, PRSS50, ATP1A1, RGS8, MYH14, TMPRSS12, C4orf50, OC90, LGALS2, GET4,
ITIH2, TRHR, TMEM82, LEPROT, FGF8, EPHB3, TDRD6, ECE2, EFCAB5, CBFA2T3, SEC14L4, ADRA2A, PDE7B, LMNTD2, FOXK1, ACSM3, LRPAP1, OPRD1, LANCL3, GAL3ST2, NBPF14, NPFFR1, PROX1, OR1B1, IFITM5,
AOC3, KIAA2012, SPNS2, ZNF417, CNTNAP3C, LMO2, SERPINA11, GABRR3, NPB, ZNF285, CCL15, JSRP1, C3orf38, DPH5, FABP9, TNFSF15, STARD3, VSX2, RGS11, CA3, PSD2, GP1BA, SPOCK2, ESRRB, SMIM47,
SIAH3, CDCP2, CATSPER3, ADH1A, TPPP2, TRMT6, RPL34, KLHL10, PCDHGB4, TMIE, TTI2, IFIT1B, TSLP, CCDC106, RNF112, CXCR5, PROK2, PRR5L, USP45, ZNF582, DNAAF8, EIF4H, TECRL, PHOSPHO1, CHRND,
ZNF491, CCDC78, PRDM6, TPPP3, NUP205, EPB41L5, RNF222, PRSS33, DRC4, IQCJ, PER3, VTCN1, PDE6A, PRSS35, LAMB2, TMEM255B, CD52, SCARB2, ZNF12, GJD4, SCN3A, MUC20, OR6F1, TENT5D, KISS1R,
SDR16C5, HMX3, IL12RB1, NECAB1, SERF1A, NXPH3, CCDC86, CLC, GJC2, SYT5, IL13RA1, PDE6G, ACTA1, CBY2, DNAAF1, OTX2, FCSK, PRDM13, ERFE, SLC11A1, CEBPZ, PTGIR, RGPD5, GRM6, CHD5,
TGM4, BCL2L2, SLC16A11, ANKRD31, DHFR, NPFF, GRHL3, OR2L2, H2AC1, COL4A6, KLHL25, PLA2G2A, TMEM42, ERAP2, KCNIP3, KIF12, TECTA, LHX1, ITGB7, RASSF6, TOPAZ1, NUPR1, LMOD3, CHTF8, C1GALT1C1L,
GABBR2
